Gene list: PARK7
Species: Homo sapiens
Database: Harmonizome dataset LINCS L1000 CMAP CRISPR Knockout Consensus Signatures
Description: parkinson protein 7. The product of this gene belongs to the peptidase C56 family of proteins. It acts as a positive regulator of androgen receptor-dependent transcription. It may also function as a redox-sensitive chaperone, as a sensor for oxidative stress, and it apparently protects neurons against oxidative stress and cell death. Defects in this gene are the cause of autosomal recessive early-onset Parkinson disease 7. Two transcript variants encoding the same protein have been identified for this gene. [provided by RefSeq, Jul 2008] (NCBI Entrez Gene Database, 11315)
Link: https://ncbi.nlm.nih.gov/gene/11315
Set type: gene perturbation
Association: gene-gene associations by differential expression of gene A following perturbation of gene B
Measurement: gene expression by L1000 assay

Increased expression (249):
SORL1, IGFBP2, XIC, SCG5, LEF1, EMX2, UGT2B17, CLCA1, IL13RA2, PTGIS, ESR1, PCP4, PRKCA, S100A10, DPYD, LGALS1, HOXB7, METRN, CST3, PEG3, ALDH1A2, ERAP2, FEZ1, LPXN, LAMP5,
LTA4H, FABP1, BNIP3, CDH2, SPON1, HOPX, ASCL1, GREB1, MAGEA3, PKIG, SUCLG2, HMGB3, MTMR11, REG3A, UGT2B15, TSPAN5, AP1S2, DEFA6, EPHB2, BCHE, CLEC11A, SPINK4, KRT20, SULT1B1, PLAT,
MOXD1, DNTT, DHRS2, DEFA5, ZG16, SELENOT, RNF130, CD1D, PTCH1, LGALS13, PXMP2, SCNN1A, ATP10B, CEACAM5, ACP6, SRPX, GNAO1, POLE2, ECI2, HAPLN1, HOXB6, FBP1, ENO2, TSEN2, ANXA6,
CTNNB1, MATN2, WT1, THYN1, PLK1, MAGEA12, MUC2, DHFR, PTTG1, GNAQ, HOXC6, AGR2, GPA33, RLIG1, ALDH1A3, GALNT6, PPA2, SI, MLXIP, RAB25, REG1B, CDC42EP3, HLA-DPA1, FGFBP1, MSX1,
VAMP5, LEFTY1, ARID4A, ATP6V0E2, FERMT1, DCPH1, TMEM106C, TFF3, ADI1, SMAGP, MCUB, FBXW2, HS3ST1, DIRAS3, ITGA4, RAP1GDS1, CD200, FCGBP, RAB11FIP2, PRKD1, ADA, PLP1, ENC1, CDK5R1, APOBEC3G,
E2F2, IGFBP6, MMP16, FLNB, AOC1, WASHC3, DCXR, CD9, PCTP, CASP8, NRGN, CPOX, HAUS4, POLG2, CTSB, SQOR, MRPL16, FAM3C, NAT2, NUDT11, SLC26A2, RGS4, COMMD8, ALAD, ZSCAN31,
PSIP1, PBK, L1TD1, MT1H, PCSK1N, ABHD10, ADORA2B, NETO2, PSMB3, MS4A6A, GLT8D1, LMNB1, NIP7, ANKS1B, HPRT1, SFRP4, PLCB1, SH3YL1, KLF3-AS1, DLGAP5, LAMB1, F2R, NPC2, IFITM2, C3orf52,
CALML4, FAM120A, H2AC25, PRKAG1, ADGRE1, VIM, PRMT2, PRAME, B4GALT6, REG1A, MGAT2, IFITM1, COG2, OIP5, CEL, CTNNAL1, PLEKHJ1, GPHN, SYT1, CAAP1, MYO5C, HMMR, MYCL, CGRRF1, SELL,
COMMD10, SIDT1, OAT, GCG, TMT1A, GYPC, CEP55, SEC23A, APLP2, ALDOC, NEK4, TCF21, IFI16, TFF1, NTHL1, CCR2, TMX1, FAM169A, ASF1B, TMEM187, DCTN3, ELOVL6, FASN, SIAH2, AKAP7,
NKG7, SHROOM2, SOX17, NUBPL, PNMA8A, IKZF1, WWTR1, SLC27A5, CDC42SE1, ARF5, ERP29, MRPS16, GPD1L, PPP2R5C, PCNX4, RB1, LSM5, COL9A3, VPS72, GNG10, CCNB1, AHCY, RAB11A, SERPINE2

Decreased expression (250):
RPS4Y1, RTN2, KRT17, KRT23, LTF, MYBPC1, ATF3, CFB, HSPA1A, SOX9, CP, CYP1B1, ZMYM2, NTRK2, LIMCH1, S100A8, AKR1C2, S100A9, CEBPB, ACTA1, AKR1C1, GJA1, TACSTD2, MMP7, HSPB8,
BIRC3, HMGCS1, COL3A1, CHAC1, INHBB, CRYAB, RND3, CXCL1, S100A7, MET, TUBA4A, JAG1, CXCL8, FABP4, CRISP3, SLPI, TUBB2A, DNAJA3, TNFAIP6, KRT14, AQP3, CAV2, PIP, CYP26B1, MGLL,
GPRC5B, AZGP1, TM4SF1, RGCC, CHMP4A, TTN, EIF1AY, KYNU, CXCL5, RUNX3, MYL1, KLHL41, SOWAHC, NPY1R, APOLD1, CD40, CCL20, COL15A1, TNNI2, HSPH1, CLU, DEFB1, STC2, HMOX1, A2M,
GABRP, CD36, CKM, PEG10, ARNT2, DCLK1, TNNC2, CLDN1, MYL11, ADM, COL11A1, IER5, PCNA, PPP1R1A, NNMT, ALOX5, ASPN, PLEKHA5, CSGALNACT1, DDX42, SIK1, AKR1C3, VWF, FOSB, PLXNB2,
RYR1, FRZB, CXCL2, TFRC, PCDH17, KRT5, RELB, RBPMS, GADD45A, COCH, PPL, COX7A1, OGFRL1, PPP1R3C, AGTR1, KCNJ2, EGR3, TCIM, PLK2, FGG, KDM5D, CSRP2, DNAJB4, OLFM1, MYL2,
KAZN, CLEC3B, OLFML2A, ACO2, CITED2, H2AC6, TMPRSS4, SPARCL1, YTHDF1, PLVAP, PLA2G4C, TES, ASS1, CDKN1A, IL6, CLDN10, LYPD3, BBOX1, MEF2C, OLFML2B, PLPP3, G0S2, CHST15, TNFSF10, SCGB2A2,
TSPYL5, GLA, TPPP3, INSR, GNA11, CCN2, PROM1, TNNI1, BHLHE41, H1-2, SLC16A6, HOMER2, RRAGD, ADGRF5, INHBE, FKBP4, ATP2A1, VCAM1, EDN1, MYOM1, S100P, PFKFB3, CEACAM1, MYBPC2, SERPING1,
NEFH, MSMB, H2BC5, SAT1, WWC1, TRIM29, STAM, CD55, ARG1, NOTCH3, CFH, MAFF, FOXC1, RAPGEF2, MYH2, TRIP6, PYGM, SCGB1D2, RRAD, BICC1, SLC39A14, ORM1, CNN3, ANOS1, PLXND1,
PPP1R15A, HEY1, NFKBIE, THBD, KIF2C, KCNK3, NID2, ARMCX3, SLN, AQP1, LAMP3, CPE, PTP4A1, NXN, PELI1, CHI3L2, SNAP25, ADGRG2, FXR1, FBLN2, PDZK1IP1, THY1, DDAH1, SWAP70, SLC7A1,
TBC1D9, GUCY1A1, BID, C3, ATP6V1C1, GPX3, PSPC1, FTH1, SUPV3L1, PCSK6, COL1A1, RBM15, KRT15, TM4SF4, PERP, DEPP1, COBL, STOM, ANXA3, BMP2, YBX3, KLF11, ZBTB18, CXCL12, IGF2R
